Organism: Homo sapiens
Source: Enrichr library LINCS L1000 Chem Pert
Set type: genes differentially expressed after treatment with a drug or compound
Resource: https://clue.io/

Up-regulated or higher (43):
- TRIM29 (tripartite motif containing 29)
- FEZ1 (fasciculation and elongation protein zeta 1)
- CDC42 (cell division cycle 42)
- SKIC8 (SKI8 subunit of superkiller complex)
- KLF6 (KLF transcription factor 6)
- PEG3 (paternally expressed 3)
- AKR1C3 (aldo-keto reductase family 1 member C3)
- NRCAM (neuronal cell adhesion molecule)
- NQO1 (NAD(P)H quinone dehydrogenase 1)
- FCGBP (Fc gamma binding protein)
- SGPP1 (sphingosine-1-phosphate phosphatase 1)
- TOB1 (transducer of ERBB2, 1)
- INAVA (innate immunity activator)
- ANXA1 (annexin A1)
- IRS2 (insulin receptor substrate 2)
- PELI1 (pellino E3 ubiquitin protein ligase 1)
- CBR1 (carbonyl reductase 1)
- PCSK1N (proprotein convertase subtilisin/kexin type 1 inhibitor)
- ODC1 (ornithine decarboxylase 1)
- PTN (pleiotrophin)
- ENSA (endosulfine alpha)
- SPINT2 (serine peptidase inhibitor, Kunitz type 2)
- KPNA2 (karyopherin subunit alpha 2)
- SIK1 (salt inducible kinase 1)
- TM4SF1 (transmembrane 4 L six family member 1)
- SLC7A11 (solute carrier family 7 member 11)
- CYP1B1 (cytochrome P450 family 1 subfamily B member 1)
- ZNF423 (zinc finger protein 423)
- HK1 (hexokinase 1)
- IER5 (immediate early response 5)
- HLA-DPB1 (major histocompatibility complex, class II, DP beta 1)
- EGR2 (early growth response 2)
- C14orf132 (chromosome 14 open reading frame 132)
- TSPO (translocator protein)
- JPT1 (Jupiter microtubule associated homolog 1)
- RANBP9 (RAN binding protein 9)
- PALLD (palladin, cytoskeletal associated protein)
- RCN3 (reticulocalbin 3)
- ADO (2-aminoethanethiol dioxygenase)
- SCD (stearoyl-CoA desaturase)
- HLA-DRA (major histocompatibility complex, class II, DR alpha)
- CRABP1 (cellular retinoic acid binding protein 1)
- COL2A1 (collagen type II alpha 1 chain)

Down-regulated or lower (55):
ADH1B AMACR ARID4B BCHE C3 CASP7 CCDC86 CCL19 CCN3 CDH2 CFB COL4A5 CXCL14 CYB5A DARS1 DNAJA3 EIF5A FABP6 FADS1 GBP1 GDF15 HBB HLA-DQA1 IDO1 IL6ST
IL7R ITGA4 ITK JCHAIN LGALS2 LRIG1 MAGEA4 MTA1 NAT1 NNMT NR2F2 NTS PIK3R1 PLAC8 PLEKHA5 PLIN2 PLOD2 PLPP1 PPL RAD51C RECQL SERPINA3 SLC26A2 SPOCK1 SYT1
TMEM123 TNFSF10 TOX3 TRIM22 WNT5A

Set: LJP008 HCC515 24H-methylstat-1.11
